Organism: Homo sapiens
Source: CM4AI KOLF21J CRISPRi Gene Perturbation Atlas, Harmonizome

Up-regulated genes (199):
RNF6, OR13G1, SLC22A24, AMPH, NMUR1, TCAP, TRPV5, PIK3AP1, HLF, IL5, ZNF43, SRGN, TCF21, ROBO4, MRPS18B, RAX, LY6S, ITGAD, TEKT4, LPAR5, WNT9B, CA5A, GALNT5, KPNA7, PRR23A,
ZDHHC6, BMX, PCDHGB1, IPO13, DNAAF5, PAPOLB, SLC35D3, KCNN4, LOC128125822, VEGFD, DRD2, TRIM15, ITPR2, FREM2, RIMBP2, STAT2, GRAP, USP14, INHA, B4GALNT1, EDN3, KLK4, BRDT, CPN2, SBSN,
NRGN, AQP6, SLC7A4, TMEM156, ALDH3B1, CHRDL2, CATSPER4, SLC38A12, C15orf62, RASAL3, LOC124900467, SCIN, SMPX, SPEF1, CDKN2C, FAM9B, UCN, ERGIC2, QSER1, MAJIN, FAP, ARX, FAM167B, GML, CARD9,
SCN3B, PREX2, SPATA31G1, HPRT1, MAZ, CCNL1, G6PC3, ORM2, ESPNL, TXK, ST6GALNAC1, CSF1R, GDF6, IQGAP2, CLEC9A, COL3A1, FAM151A, MAB21L4, VPS25, PTPRQ, TMEM181, DPY19L3, PPP1R3A, ZNF226, NIPSNAP3B,
FFAR4, ANKRD44, CPLANE2, MAPK11, CDC20B, SPDYC, C1orf146, ZNF135, CAMK2A, SLC22A9, RS1, ST18, COL9A1, SPEGNB, MARCHF11, TENT5D, SHISA8, VN1R2, AGMO, SLC23A1, PLN, TMEM238L, LAMB4, TMEM185B, RBM47,
RRM1, NAT16, SPRR2D, C3AR1, STX11, GOLGA2, STARD6, CALHM1, TAS2R41, SLC30A7, RASL10A, TRPV6, HAPLN2, DAO, TNIP3, PON1, RCE1, C19orf67, RORC, ZPLD1, ASCL5, ENPP5, TREX2, MDFIC2, NSL1,
CCR4, GAN, MAPK12, FOXC1, CD5L, CPNE6, MAGEA11, S100A1, TCERG1, SERPINA12, BAG6, UNC119B, ZNF396, FOXD4L5, FGB, COL22A1, ABCA10, MARCHF2, CATSPER3, GLOD5, TDRD1, ARB2A, GRAP2, DMRTC2, ZSCAN25,
CIB3, CENPI, NUDCD2, KCNJ1, ELFN2, FRRS1, GBP6, MBD6, OLAH, PRELP, FETUB, FOXA2, PTH, SUPT4H1, CALHM5, LITAFD, DDX18, PIK3R6, OR1F1, FARSA, GBP1, TMIGD2, MAGIX, PRSS55

Silenced gene: ZNF672
